Organism: Mus musculus
Source: Enrichr library Microbe Perturbations from GEO
Set type: genes differentially expressed after infection
Resource: http://www.ncbi.nlm.nih.gov/geo/

Up-regulated or higher (412):
BC005685, Melk, Xcl1, Ubd, Magohb, Mmp19, Kcne4, Wars1, Fcgr4, Ctla4, Il1rn, Ifit1, Tbc1d7, Il15ra, Hk3, Wfdc17, Eme1, Ttk, Gbp2, Pik3r6, Lap3, Rgs1, Ifit3, Gbp3, Gzmk,
Stfa2, Trip13, Slc7a3, Slamf8, Hpse, Klrc3, Gdap10, Clec4d, Cenpi, Ifit3b, Serpinb9, LOC100038947, Cd300lf, Rtp4, Gbp7, Zbtb32, Aicda, Tfec, Tpi1, Arhgef12, Cip2a, Pde7b, Mmp3, Ly6c1, Lman1,
Nek2, Tnc, Ifng, Myof, Ms4a6c, Bspry, Gbp6, Prdm1, Phf11a, Tcrb-J, Batf2, Ddias, Utf1, Lgals3, Ifi47, Cxcl10, Qpctl, Pycr1, Cxcr3, Mmp13, 2610318N02Rik, Gbp2b, Parp12, Cers6, Cpxm1,
Irf1, Rfc5, Ifih1, Creld2, Ch25h, Prr11, Mybl1, Slc25a13, Ddx60, Zbp1, Milr1, Mx1, Psmb9, Igkv4-55, Gbp8, Impa2, Ccr1, Cysltr1, Ccr5, Tmem106a, Timp1, C5ar1, Pla2g4a, Nlrc5, Cd160,
Apobec2, Trim30d, Fgf23, Gbp4, AI607873, Mastl, Sgcb, IL1F9, Ergic1, Spo11, Ifi205, Cdca5, Cdkn1a, Clec7a, Clec4e, Aoah, Ly6a, Oasl1, Cst7, Pfkp, Pop4, Msr1, Igkv5-43, Rad51, Edem2,
Cd200r4, Slamf9, Bub1, Phf11c, Pdcd1, Klrk1, Ankrd55, Il12rb2, Anxa2, Gm8096, Ifi213, Bub1b, Mcub, Chek1, Socs1, Csf3r, Lrrc59, Coxfa4l3, Atp8b4, Bst2, Gpr31b, Oas3, Lacc1, Gbp11, Ly6i,
Gpnmb, Gpr141, Lilrb4a, Brip1, Vcan, Cacna1h, V165-D-J-C mu, Mlkl, Irgm2, Ttc39c, Cdc45, Stk39, Oasl2, Tarm1, Ms4a4a, Frzb, Gvin1, Il18bp, Gpr55, Ppa1, Iigp1b, Pdia6, Psma4, Casp1, Plin2,
Stat2, Cep55, Rexo2, St14, A530064D06RIK, Ahcy, Ska3, Ttc39b, Sec24d, Lmnb1, Nlrp1b, Igk-V28, H2-T10, Lgals1, Ndc1, Nup37, Racgap1, Gpr160, Plau, Ccnb1, Psat1, Cdh17, Phf19, Fcgr3, Atf3,
Cd274, Dhx58, Smpdl3b, Ptafr, A2m, Rnf213, Il12rb1, Acod1, Klra2, Edem1, Adap1, Klrc2, Ighv1-53, Xaf1, Tppp3, Eaf2, Mphosph6, Pdss1, Galns, Phf11d, Ticrr, Msrb1, Tram2, Clcn7, Gla,
Ifi44, Mad2l1, Hspa13, Chil3, Zdhhc2, Col8a1, Cdca2, Atp8b1, Il1r2, Gbp9, Naa20, Derl3, Trem1, Sdf2l1, Ifi211, Slfn4, Slco3a1, Tnfrsf17, Entpd1, Oas2, Xdh, S100a6, Prdx4, Tgtp1, Gm7609,
Lilrb4b, Ckap4, F10, Casp4, Dnajb11, Fam72a, Gzma, Irf7, Slc31a1, Exo1, Rfc3, Nans, Cxcl9, Gm12185, Serpina3f, Calhm6, Cdc20, Dram1, Ccl3, BC030867, Hmmr, Arhgef37, Ccn1, Tmem67, Hk2,
Ca12, Ca13, Fgl2, Tpx2, Mzb1, Emp1, Gk, Usp18, C3ar1, Fcgr1, Gm4841, Mmp8, Nfil3, Ffar2, Klrg1, Gzmb, Snx10, Tlr13, Sec24a, Tap1, Speer1m, Rfc4, Nampt, Speer3, Ifitm3,
Retnlg, Rnpep, Xbp1, Ccr2, Gem, Tigit, Il18rap, Eif2ak2, Igkv6-23, Ada, Tnfsf10, Sytl3, BC023105, Mtfr2, Atp10a, Tubb6, Plpp5, Itgam, Rrp1b, Morrbid, Ms4a6d, Ccl7, Shmt1, Casp12, Bhlha15,
Ell2, Shcbp1, Gtse1, Nlrp1c-ps, Ccl2, Ms4a4d, Pgam1, Pecr, Fancb, Tbx21, Iigp1c, Alpl, Slfn1, Itga5, Ocstamp, Txndc5, Kif2c, Spon1, Tmem171, Hells, Gca, Pon3, Txndc11, Tmem97, Ptgs2,
Pgk1, Gmppb, Has2, Icos, Gbp5, Clec5a, Sgo2a, Got1, Gm12250, Pole, Sp140l2, H2-T22, Ca5b, Slfn8, Cxcl11, Ifit2, Ccl8, Nr4a2, Tnfrsf9, Oas1a, Sdc1, Slc35f2, Plk1, Slfn3, Ncapg,
Irgm1, Glrx, Pla2g7, Folh1, Il18r1, Fabp7, Mfsd2a, Gpm6a, Il33, Dtx3l, Serpine1, Klrc1, Erv3, Ighg3, Abcb1b, Cfb, Stat1, Trem3, Sirpd, Prrg4, Upp1, Cmss1, Bcat1, Nkg7, Rbm47,
Il21, Pclaf, Il2ra, Hdc, Cep57l1, Batf, Tnfsf9, Zfas1, Rgs16, Clec4a3, LOC637260, Osbpl3

Down-regulated or lower (188):
Tcim, Clec4g, Pkhd1l1, Gfi1b, Uros, Trgv4, Gcsam, Spire1, Fn3krp, Gypa, Bpgm, Adam23, Mfsd2b, Spta1, Cd59a, Hemgn, Kit, Ca3, Cd209a, A530021J07Rik, Hbb-bt, Tlcd1, Vopp1, Lrat, Aqp1,
Pon1, Dnajb3, Paqr9, Gm4956, Kcnj16, Anpep, Alas2, Ermap, Dennd2c, Sowaha, Ccr3, Adipoq, Pdzk1ip1, Pheta2, Adgrl3, Abca8a, Trat1, Ogn, Fhdc1, Trim10, Trf, Ahsp, Abcg2, Slc22a23, Flt3,
Fech, Pip5k1b, Slc16a10, Cidec, Ctse, Rhag, Fabp4, Tfrc, Gstm5, Dscam, Hbb-b1, Retn, C1qtnf12, Ca1, Btnl10, Abca9, Slc25a37, Gata1, Sema6d, Adamdec1, Cd163, Inhca, Hba-a1, Sh3tc2, Cxcl12,
Ackr1, Cyp2e1, Cldn13, Gas6, Cpox, Itgad, Snca, Tspan33, Rhd, Prkar2b, Slc4a1, Mgll, Tcp11l2, Abcg4, F930017D23Rik, Stradb, Cox11, Igfbp5, Hagh, Retnla, Gpr141b, Mageb16-ps1, Mgst3, Gabrq, Fam220a,
Mboat2, Plek2, C6, Abcb4, Slc25a21, Hebp1, Sox6, Trim58, Siglech, Gsta3, Dpt, Hpgd, Sptb, Efemp1, St3gal5, Nqo1, Ccl21f, Chac2, Slc38a5, Nxpe2, Gclm, Clec4a4, Ube2o, Slc6a20a, Add2,
Klf1, Fmod, Ache, Npy1r, Ces1d, Pcp4, Cd209d, Ca2, Il7r, Mrc1, Reep6, Kel, Slc43a1, Tstd2, Slc14a1, Urod, Ccr9, Tlcd4, Rsad2, Penk, Prxl2a, Ypel4, Xcr1, Cfd, St8sia1,
Pklr, Tspo2, Mir144, Dhrs11, Aldh1a1, Ppox, Cd40lg, Epor, Klri1, Tfdp2, Dmtn, Tspan8, Rgs13, Marchf8, Abcb10, Tmcc2, Fbxo30, Cdr2, Hmbs, Slc6a9, Igfbp3, Fn3k, Dapl1, Apol7c, Epb42,
Ghr, Fcna, Ift80, Ces2g, Cecr2, Cd4, Gpd1, Ppp1r15a, Scn7a, Dapk2, Fcamr, Gch1, Ank1

Gene set: lymphocytic choriomeningitis virus_mouse_spleen_GDS4556_microbe:102
Study: GDS4556
